Gene list: fludrocortisone-2328
Species: Homo sapiens
Database: Enrichr library Old CMAP
Set type: genes differentially expressed after treatment with a drug or compound
Resource: http://www.broadinstitute.org/cmap/

Up-regulated or higher (100):
KCNMA1, GLS, SBNO2, ZNF37BP, KRT6B, PCDHGA3, LMOD1, FGFR1, DYRK1A, INO80D, FAM76A, PDLIM4, HOXC4, ITGB3, MACF1, DGCR2, PTPRCAP, FCMR, PIDD1, LTK, GYG2, AP5Z1, GLYAT, NCAM1, DUX1,
SLC1A7, MDM2, PTPRJ, GSAP, CIITA, WIPI2, PLK3, TRIM29, NR4A1, ACAD10, SPART, ELK3, FH, OLFM1, SLC17A2, ZFP64, SEC63, S100A13, CLEC4E, TPK1, PHF1, FGF16, GSTT4, KCNJ5, SUN1,
PI4K2A, TNFRSF25, MAGEA6, BRF1, STK17A, CHRNA9, LAMC2, LAMP1, XDH, IRF2BP1, SPARCL1, MAN1C1, NPRL2, SPTBN1, GEMIN8, PIGN, DOP1B, TSC22D4, PRKG2, CAPN9, FRAS1, CD82, TOR4A, ITGAM, MYT1,
HIC2, CARD14, RGS14, PRKCQ, CAV2, SFI1, GPR162, BORCS6, FLJ22184, CD160, PXN, POMT2, TRIB2, CDH2, TM4SF4, CPS1, OSGIN2, APC, LGALS9, CLIC5, ZNF551, IRAK3, GJA8, MST1L, RTN2

Down-regulated or lower (100):
- ABHD17B (abhydrolase domain containing 17B, depalmitoylase)
- ACADS (acyl-CoA dehydrogenase short chain)
- ACTA1 (actin alpha 1, skeletal muscle)
- ADGRG2 (adhesion G protein-coupled receptor G2)
- AGBL2 (AGBL carboxypeptidase 2)
- AIPL1 (AIP like 1 HSP90 co-chaperone)
- AKR1B10 (aldo-keto reductase family 1 member B10)
- AMPD1 (adenosine monophosphate deaminase 1)
- ANKRD2 (ankyrin repeat domain 2)
- ARPIN (actin related protein 2/3 complex inhibitor)
- B3GALT4 (beta-1,3-galactosyltransferase 4)
- C19orf73 (chromosome 19 open reading frame 73)
- C3 (complement C3)
- C3orf18 (chromosome 3 open reading frame 18)
- C5AR2 (complement C5a receptor 2)
- CCNK (cyclin K)
- CD83 (CD83 molecule)
- CEACAM4 (CEA cell adhesion molecule 4)
- CES3 (carboxylesterase 3)
- CFAP45 (cilia and flagella associated protein 45)
- CHAC1 (ChaC glutathione specific gamma-glutamylcyclotransferase 1)
- CLCN6 (Cl-/H+ antiporter 6)
- CNN2 (calponin 2)
- CORT (cortistatin)
- CSF2RB (colony stimulating factor 2 receptor subunit beta)
- DOK2 (docking protein 2)
- ELOVL4 (ELOVL fatty acid elongase 4)
- ERN2 (endoplasmic reticulum to nucleus signaling 2)
- EXOC6B (exocyst complex component 6B)
- FAM110B (family with sequence similarity 110 member B)
- FBXL7 (F-box and leucine rich repeat protein 7)
- FKBP5 (FKBP prolyl isomerase 5)
- FOXN2 (forkhead box N2)
- FRMPD1 (FERM and PDZ domain containing 1)
- FRS2 (fibroblast growth factor receptor substrate 2)
- GAS2 (growth arrest specific 2)
- GFI1 (growth factor independent 1 transcriptional repressor)
- GINS4 (GINS complex subunit 4)
- GPR21 (G protein-coupled receptor 21)
- GUSBP3 (GUSB pseudogene 3)
- HAND1 (heart and neural crest derivatives expressed 1)
- HDAC5 (histone deacetylase 5)
- HOXC5 (homeobox C5)
- IFNAR1 (interferon alpha and beta receptor subunit 1)
- KCNA5 (potassium voltage-gated channel subfamily A member 5)
- KIAA0894
- KLHL25 (kelch like family member 25)
- LLPH (LLP homolog, long-term synaptic facilitation factor)
- LOC100286895 (cell division cycle 27 homolog pseudogene)
- LOC100291860
- LOC51152
- LOC80054
- LRRC37A3 (leucine rich repeat containing 37 member A3)
- LRRC37BP1 (leucine rich repeat containing 37B pseudogene 1)
- LY86 (lymphocyte antigen 86)
- MAGEA5P (MAGE family member A5, pseudogene)
- MAGEB2 (MAGE family member B2)
- MAL (mal, T cell differentiation protein (MAL blood group))
- MAP3K2 (mitogen-activated protein kinase kinase kinase 2)
- MCC (MCC regulator of Wnt signaling pathway)
- MCOLN3 (mucolipin TRP cation channel 3)
- MIP (major intrinsic protein of lens fiber)
- NIPAL2 (NIPA like domain containing 2)
- NOS1AP (nitric oxide synthase 1 adaptor protein)
- ONECUT1 (one cut homeobox 1)
- OR2S2 (olfactory receptor family 2 subfamily S member 2)
- PADI1 (peptidyl arginine deiminase 1)
- PCDHA9 (protocadherin alpha 9)
- PHC1 (polyhomeotic homolog 1)
- PLEKHF1 (pleckstrin homology and FYVE domain containing 1)
- PMEL (premelanosome protein)
- PODNL1 (podocan like 1)
- PRDM16 (PR/SET domain 16)
- PRLH (prolactin releasing hormone)
- PTPRS (protein tyrosine phosphatase receptor type S)
- RAB3D (RAB3D, member RAS oncogene family)
- RGS20 (regulator of G protein signaling 20)
- RHOBTB2 (Rho related BTB domain containing 2)
- RNF122 (ring finger protein 122)
- ROBO3 (roundabout guidance receptor 3)
- SAYSD1 (SAYSVFN motif domain containing 1)
- SCGB2A2 (secretoglobin family 2A member 2)
- SDC3 (syndecan 3)
- SEMA7A (semaphorin 7A (JohnMiltonHagen blood group))
- SLN (sarcolipin)
- STEAP4 (STEAP4 metalloreductase)
- STIMATE (STIM activating enhancer)
- STX1A (syntaxin 1A)
- TEP1 (telomerase associated protein 1)
- TFAP4 (transcription factor AP-4)
- TLR2 (toll like receptor 2)
- TNFRSF11A (TNF receptor superfamily member 11a)
- USB1 (U6 snRNA biogenesis phosphodiesterase 1)
- USP27X (ubiquitin specific peptidase 27 X-linked)
- VPS50 (VPS50 subunit of EARP/GARPII complex)
- ZIC3 (Zic family zinc finger 3)
- ZNF205-AS1 (ZNF205 antisense RNA 1)
- ZNF652 (zinc finger protein 652)
- ZNF668 (zinc finger protein 668)
- ZNF669 (zinc finger protein 669)
